Organism: Homo sapiens
Source: Enrichr library LINCS L1000 Chem Pert
Set type: genes differentially expressed after treatment with a drug or compound
Resource: https://clue.io/

Up-regulated or higher (92):
SYK, CRY2, PTK2B, ETV2, PHKB, CBLL1, CLN3, PKP3, APOE, CRYZ, DMWD, EDEM2, FEZ2, TM4SF1, ELAC2, HK1, C5, ARFGEF1, ALDH3A2, BTG3, ACTB, CDC27, DCLK1, FRS2, LFNG,
CCL25, ALDH18A1, CA14, ALX1, ARHGEF3, CLDN15, EDNRB, B9D2, IFT81, HIGD2A, GLO1, HLTF, AOX1, EPOR, CCDC22, DPT, ABHD5, BNC2, ADAM28, PROS1, POU5F1P4, PSMA7, STK38, TRIM13, CRTC3,
CCNA1, GLP2R, BMP10, HLF, CLDN7, XK, BAIAP2, ART1, MISP, CACNB2, CAPN10, CD81, TCP11L1, ALDH6A1, PRP4K, ZNF512B, CLCNKB, MPC2, DUT, ARID5B, HEBP1, FGFR2, ERG, CEP76, UBR5,
ADRA2B, BIK, GYS1, EP300, AP1S1, CALD1, CARMIL1, DDX42, TGFB2, PLPBP, CYP51A1, ANKRD12, ATXN10, ARIH1, CPNE3, CASKIN2, RPL35A

Down-regulated or lower (86):
- ABCC6 (ATP binding cassette subfamily C member 6)
- ABCC8 (ATP binding cassette subfamily C member 8)
- ABHD2 (abhydrolase domain containing 2, acylglycerol lipase)
- AFM (afamin)
- AMPD2 (adenosine monophosphate deaminase 2)
- AMZ2 (archaelysin family metallopeptidase 2)
- ANXA2P2 (annexin A2 pseudogene 2)
- AOX1 (aldehyde oxidase 1)
- APMAP (adipocyte plasma membrane associated protein)
- ATP6V0E1 (ATPase H+ transporting V0 subunit e1)
- ATRX (ATRX chromatin remodeler)
- ATXN7L1 (ataxin 7 like 1)
- BUB1 (BUB1 mitotic checkpoint serine/threonine kinase)
- CCDC30 (coiled-coil domain containing 30)
- CCT8L2 (chaperonin containing TCP1 subunit 8 like 2)
- CCZ1 (CCZ1 vacuolar protein trafficking and biogenesis associated)
- CD24 (CD24 molecule)
- CD27 (CD27 molecule)
- CD86 (CD86 molecule)
- CD8A (CD8 subunit alpha)
- CDC14B (cell division cycle 14B)
- CDK10 (cyclin dependent kinase 10)
- CDKN1C (cyclin dependent kinase inhibitor 1C)
- CDKN2A (cyclin dependent kinase inhibitor 2A)
- CEP85 (centrosomal protein 85)
- CETP (cholesteryl ester transfer protein)
- COL4A3 (collagen type IV alpha 3 chain)
- CPOX (coproporphyrinogen oxidase)
- CSGALNACT2 (chondroitin sulfate N-acetylgalactosaminyltransferase 2)
- CYLC1 (cylicin 1)
- DLGAP1 (DLG associated protein 1)
- DNASE1L1 (deoxyribonuclease 1 like 1)
- DRD1 (dopamine receptor D1)
- EED (embryonic ectoderm development)
- ENPP1 (ectonucleotide pyrophosphatase/phosphodiesterase 1)
- GAS2 (growth arrest specific 2)
- GJB5 (gap junction protein beta 5)
- GNA12 (G protein subunit alpha 12)
- GNAS (GNAS complex locus)
- GOSR2 (golgi SNAP receptor complex member 2)
- GPRASP3 (G protein-coupled receptor associated sorting protein family member 3)
- HADHA (hydroxyacyl-CoA dehydrogenase trifunctional multienzyme complex subunit alpha)
- HLA-DRA (major histocompatibility complex, class II, DR alpha)
- HSPH1 (heat shock protein family H (Hsp110) member 1)
- HTR3A (5-hydroxytryptamine receptor 3A)
- IGFBP1 (insulin like growth factor binding protein 1)
- IGHM (immunoglobulin heavy constant mu)
- IKBKB (inhibitor of nuclear factor kappa B kinase subunit beta)
- IKBKE (inhibitor of nuclear factor kappa B kinase subunit epsilon)
- INHBE (inhibin subunit beta E)
- KCNK5 (potassium two pore domain channel subfamily K member 5)
- LINC00574 (long independently transcribed non-coding RNA 574)
- LINC01565 (long independently transcribed non-coding RNA 1565)
- LMX1B (LIM homeobox transcription factor 1 beta)
- LPGAT1 (lysophosphatidylglycerol acyltransferase 1)
- MAP4K5 (mitogen-activated protein kinase kinase kinase kinase 5)
- MELK (maternal embryonic leucine zipper kinase)
- MTERF3 (mitochondrial transcription termination factor 3)
- MYO1F (myosin IF)
- NOX1 (NADPH oxidase 1)
- NPAS2 (neuronal PAS domain protein 2)
- NRCAM (neuronal cell adhesion molecule)
- NRF1 (nuclear respiratory factor 1)
- NUDT21 (nudix hydrolase 21)
- OXCT1 (3-oxoacid CoA-transferase 1)
- PAPPA2 (pappalysin 2)
- PNOC (prepronociceptin)
- PRKG1 (protein kinase cGMP-dependent 1)
- PRL (prolactin)
- PUS7L (pseudouridine synthase 7 like)
- RPA2 (replication protein A2)
- SNHG20 (small nucleolar RNA host gene 20)
- SZRD1 (SUZ RNA binding domain containing 1)
- TGFBR2 (transforming growth factor beta receptor 2)
- TIMM9 (translocase of inner mitochondrial membrane 9)
- TMEM161A (transmembrane protein 161A)
- TNIP1 (TNFAIP3 interacting protein 1)
- ZNF783 (zinc finger protein 783)
- ZNF787 (zinc finger protein 787)
- ZNF79 (zinc finger protein 79)
- ZNHIT2 (zinc finger HIT-type containing 2)
- ZNHIT3 (zinc finger HIT-type containing 3)
- ZNHIT6 (zinc finger HIT-type containing 6)
- ZSCAN16 (zinc finger and SCAN domain containing 16)
- ZSCAN5A (zinc finger and SCAN domain containing 5A)
- ZSWIM1 (zinc finger SWIM-type containing 1)

Gene list: CPC006 HCC15 6H-wortmannin-10.0
